Organism: Homo sapiens
Source: Harmonizome dataset Tahoe Therapeutics Tahoe 100M Perturbation Atlas
Set type: drug perturbation
Association: gene-drug perturbation associations by differential expression of gene following drug perturbation
Measurement: gene expression by RNA-seq

Increased expression (100):
- VGF (VGF nerve growth factor inducible)
- MCL1 (MCL1 apoptosis regulator, BCL2 family member)
- PDE10A (phosphodiesterase 10A)
- SNAP25 (synaptosome associated protein 25)
- MYH9 (myosin heavy chain 9)
- GBE1 (1,4-alpha-glucan branching enzyme 1)
- CHGB (chromogranin B)
- NR3C1 (nuclear receptor subfamily 3 group C member 1)
- ASPH (aspartate beta-hydroxylase)
- SMOC1 (SPARC related modular calcium binding 1)
- VEGFA (vascular endothelial growth factor A)
- FAT1 (FAT atypical cadherin 1)
- PCSK1 (proprotein convertase subtilisin/kexin type 1)
- CPE (carboxypeptidase E)
- NDRG1 (N-myc downstream regulated 1)
- PRKDC (protein kinase, DNA-activated, catalytic subunit)
- HSP90B1 (heat shock protein 90 beta family member 1)
- HSP90AB1 (heat shock protein 90 alpha family class B member 1)
- FNDC3B (fibronectin type III domain containing 3B)
- PLOD2 (procollagen-lysine,2-oxoglutarate 5-dioxygenase 2)
- HUWE1 (HECT, UBA and WWE domain containing E3 ubiquitin protein ligase 1)
- HIVEP2 (HIVEP zinc finger 2)
- STC1 (stanniocalcin 1)
- NBEA (neurobeachin)
- SPTBN1 (spectrin beta, non-erythrocytic 1)
- PCM1 (pericentriolar material 1)
- LCOR (ligand dependent nuclear receptor corepressor)
- TPM3 (tropomyosin 3)
- GRB10 (growth factor receptor bound protein 10)
- FAM13A (family with sequence similarity 13 member A)
- DYNC1H1 (dynein cytoplasmic 1 heavy chain 1)
- HYOU1 (hypoxia up-regulated 1)
- UBR5 (ubiquitin protein ligase E3 component n-recognin 5)
- POTEF (POTE ankyrin domain family member F)
- SVIL (supervillin)
- WDFY3 (WD repeat and FYVE domain containing 3)
- IGFBP5 (insulin like growth factor binding protein 5)
- PSME4 (proteasome activator subunit 4)
- MACF1 (microtubule actin crosslinking factor 1)
- GRAMD4 (GRAM domain containing 4)
- APLP2 (amyloid beta precursor like protein 2)
- EXT1 (exostosin glycosyltransferase 1)
- AGAP1 (ArfGAP with GTPase domain, ankyrin repeat and PH domain 1)
- IVNS1ABP (influenza virus NS1A binding protein)
- HNRNPA1 (heterogeneous nuclear ribonucleoprotein A1)
- SCG2 (secretogranin II)
- PSD3 (pleckstrin and Sec7 domain containing 3)
- EFNA5 (ephrin A5)
- PDE4D (phosphodiesterase 4D)
- EZR (ezrin)
- RAD23B (RAD23 nucleotide excision repair protein B)
- MDGA2 (MAM domain containing glycosylphosphatidylinositol anchor 2)
- TEAD1 (TEA domain transcription factor 1)
- CTNNA1 (catenin alpha 1)
- TSR1 (TSR1 ribosome maturation factor)
- RPL3 (ribosomal protein L3)
- PCBP2 (poly(rC) binding protein 2)
- EIF4G1 (eukaryotic translation initiation factor 4 gamma 1)
- SETX (senataxin)
- TMEM255B (transmembrane protein 255B)
- DGKD (diacylglycerol kinase delta)
- ZNF292 (zinc finger protein 292)
- FNDC3A (fibronectin type III domain containing 3A)
- DIP2C (DIP2 acetate--CoA ligase C (putative))
- BNIP3L (BCL2 interacting protein 3 like)
- ZNF638 (zinc finger protein 638)
- ERRFI1 (ERBB receptor feedback inhibitor 1)
- MGA (MAX dimerization protein MGA)
- SFPQ (splicing factor proline and glutamine rich)
- DOCK4 (dedicator of cytokinesis 4)
- KTN1 (kinectin 1)
- RUNX1 (RUNX family transcription factor 1)
- SIK2 (salt inducible kinase 2)
- IMMP2L (inner mitochondrial membrane peptidase subunit 2)
- SPTAN1 (spectrin alpha, non-erythrocytic 1)
- RNPS1 (RNA binding protein with serine rich domain 1)
- FOS (Fos proto-oncogene, AP-1 transcription factor subunit)
- FLNB (filamin B)
- PHLDA1 (pleckstrin homology like domain family A member 1)
- DST (dystonin)
- MYO1B (myosin IB)
- NAV2 (neuron navigator 2)
- MSN (moesin)
- RUNX1T1 (RUNX1 partner transcriptional co-repressor 1)
- CNOT1 (CCR4-NOT transcription complex subunit 1)
- RNASE12 (ribonuclease A family member 12 (inactive))
- NCKAP5 (NCK associated protein 5)
- NFAT5 (nuclear factor of activated T cells 5)
- P4HB (prolyl 4-hydroxylase subunit beta)
- DCBLD2 (discoidin, CUB and LCCL domain containing 2)
- GOLPH3 (golgi phosphoprotein 3)
- TRIP12 (thyroid hormone receptor interactor 12)
- LAMC1 (laminin subunit gamma 1)
- TUSC3 (tumor suppressor candidate 3)
- LRPPRC (leucine rich pentatricopeptide repeat containing)
- TANC2 (tetratricopeptide repeat, ankyrin repeat and coiled-coil containing 2)
- SUCO (SUN domain containing ossification factor)
- DIDO1 (death inducer-obliterator 1)
- NBAS (NBAS subunit of NRZ tethering complex)
- AHR (aryl hydrocarbon receptor)

Decreased expression (100):
PTMA, SNTG1, CALCA, ADGRL2, KCND2, TOP2A, TENM1, IFI6, SYT1, RPL26, NKAIN2, RPS21, FOXC1, TPT1, NRG1, ROBO1, RPL11, NALF1, RPL37, RPS8, RAB2A, TMSB10, HSPA5, RPS3, GNAS,
HSP90AA1, RPL31, MT2A, GPC5, RPL37A, RPS6, UQCRB, RIMS2, GRIK1, ARL6IP1, RPL23, RPS24, RPLP1, FTL, NAP1L1, RPL34, RPS27A, KCNB2, PTCHD4, S100A9, PITPNM2, GNL3L, UBB, RPL19, RPL6,
FGF14, RAD21, RPS25, RBM25, NCOR1, NUCKS1, RPLP0, RPL36AL, RACK1, RPL36, MIS18BP1, SMC4, COX6A1, ATP5F1B, RPL38, SLC25A5, CACNA1A, TAX1BP1, RPL30, GAPDH, CDH12, KPNB1, KCTD8, RPL36A, RPL12,
CENPF, RPL35, GDAP1, RPL5, HMGB2, RPL32, ATP5F1E, GPC6, RPS12, RPL35A, ZBTB20, TPR, FUS, TUBB4B, EIF1, ADNP, EIF5B, CCDC88A, DNAH5, NR2F1, RPS19, RPS5, NFIA, COX6C, DGKB

Gene list: Salicylic acid_SHP-77
Salicylic acid perturbation in SHP-77 cell line (Tahoe Therapeutics)
